Set: SOX14
Species: Homo sapiens
Database: Harmonizome dataset CM4AI KOLF21J CRISPRi Gene Perturbation Atlas
Description: SRY (sex determining region Y)-box 14. This intronless gene encodes a member of the SOX (SRY-related HMG-box) family of transcription factors involved in the regulation of embryonic development and in the determination of the cell fate. The encoded protein may act as a transcriptional regulator after forming a protein complex with other proteins. Mutations in this gene are suggested to be responsible for the limb defects associated with blepharophimosis, ptosis, epicanthus inversus syndrome (BPES) and Mobius syndrome. [provided by RefSeq, Jul 2008] (NCBI Entrez Gene Database, 8403)
Set type: gene perturbation
Association: gene-gene perturbation associations by differential expression of gene A following perturbation of gene B
Measurement: gene expression by RNA-seq

Increased expression (217):
PCDHA8, WNT3A, OSGIN1, TNFSF15, DUSP10, DUSP15, PROB1, FFAR4, KCNJ1, GFAP, FGL1, HCRTR1, IL36G, PLCXD3, MEP1B, RHOXF2B, TNFRSF13B, ASB15, TREM2, LRRTM1, SPINK6, OLFM4, SLC30A2, NEU4, ACTL7A,
SPNS2, KCNE2, LGI3, LBX2, ATOH8, ATOH1, PRDM12, LDHC, USP50, PCDH8, SHCBP1L, ADAD2, PECAM1, FHL5, ANKRD34A, C11orf87, UBE2U, ADAMTSL5, SFTPB, EFS, PTGDR2, LOC107986837, TLE7, ERVW-1, ALDOB,
HBG2, CD300LF, ALX4, VN1R2, ELOVL3, FMO2, VSIR, HTD2, LRTM3, SPATA31G1, SPMAP2L, NHERF4, CIMAP1B, SPAAR, GREP1, H4C12, POU2AF2, ABCC11, KLB, ACSL6, C9, BARX2, FOXI2, PIWIL3, SCIMP,
TFEC, OR2A12, UROC1, PTP4A1, PGA3, FMR1NB, PAPOLB, LY6H, F5, GATA4, UBE2QL1, MS4A5, LTK, GPR83, TAS1R1, CD48, LRRC32, GOLGA6A, WFDC8, AKNAD1, HKDC1, TAF7L, ALDH3B1, ODF1, C2CD4B,
MUCL1, CAMK2A, SLC7A9, NGB, CABP7, A3GALT2, CCL27, SHOX2, CERKL, TNN, CPA2, SCML4, FOXE3, MUC13, IL19, CHST5, ARHGAP40, CCNA1, GBX1, IL18RAP, TTC24, SLC17A3, BTG4, EIF4E1B, LGALS14,
LHX5, FBXO40, ZNF596, COL9A2, ANKRD55, NT5DC4, DLX3, PRSS37, GPR62, IDI2, ITGAM, MYL4, PTPN7, MSLN, WFDC10A, CHRM4, PXT1, IFNK, ACKR3, ALOX15B, TMPRSS13, PPP1R3G, NUTM2D, ITIH4, NMUR2,
EBI3, HOXB3, CD3G, PITX2, NLRP13, LPA, PRAM1, HEMGN, DHRS7C, FOSB, TOPAZ1, GPR50, CHRFAM7A, CALML6, TBPL2, ECHDC3, PINK1, UBE2V1, ALK, IL11RA, NXPH4, TRIM44, PAPSS2, DNAJC9, CFAP144,
MED27, CPLX1, IZUMO4, POU3F2, TPM2, SWAP70, NSMCE3, TMEM225B, DIPK1A, DYSF, METTL3, TOGARAM1, SNAPC4, UBQLN4, COG7, SYNPO2, ITK, SGO1, BDH1, SAR1A, B3GLCT, TCEAL7, CIAO2A, SPG21, VAMP8,
ZBTB17, CREBL2, MED17, NHSL2, SARS1, CCL26, DHRS7, RCHY1, LASP1NB, SUV39H2, CARHSP1, ZNF630, EXOC8, KDM8, PLEKHA1, PTDSS2, TEAD4

Decreased expression (124):
- LRRD1 (leucine rich repeats and death domain containing 1)
- ZNF575 (zinc finger protein 575)
- ITPA (inosine triphosphatase)
- TLR5 (toll like receptor 5)
- IL17D (interleukin 17D)
- SYBU (syntabulin)
- ZAN (zonadhesin)
- HTR4 (5-hydroxytryptamine receptor 4)
- RTN4RL1 (reticulon 4 receptor like 1)
- TULP2 (TUB like protein 2)
- CSAG3 (CSAG family member 3)
- COL11A2 (collagen type XI alpha 2 chain)
- PLA2G10 (phospholipase A2 group X)
- TACSTD2 (tumor associated calcium signal transducer 2)
- NR1I3 (nuclear receptor subfamily 1 group I member 3)
- CAPN14 (calpain 14)
- INHBC (inhibin subunit beta C)
- TRIM17 (tripartite motif containing 17)
- HES7 (hes family bHLH transcription factor 7)
- PZP (PZP alpha-2-macroglobulin like)
- IQCJ (IQ motif containing J)
- RCSD1 (RCSD domain containing 1)
- FAM86B2 (family with sequence similarity 86 member B2)
- CIITA (class II major histocompatibility complex transactivator)
- SFXN3 (sideroflexin 3)
- SPDYE1 (speedy/RINGO cell cycle regulator family member E1)
- TMEM82 (transmembrane protein 82)
- PDZK1 (PDZ domain containing 1)
- STAB2 (stabilin 2)
- SMKR1 (small lysine rich protein 1)
- TEX12 (testis expressed 12)
- ALX1 (ALX homeobox 1)
- KISS1 (KiSS-1 metastasis suppressor)
- P2RX3 (purinergic receptor P2X 3)
- TPTE2 (transmembrane phosphoinositide 3-phosphatase and tensin homolog 2)
- ZNF324B (zinc finger protein 324B)
- DUSP29 (dual specificity phosphatase 29)
- JHY (junctional cadherin complex regulator)
- ZGLP1 (zinc finger GATA like protein 1)
- IFI35 (interferon induced protein 35)
- ADAP2 (ArfGAP with dual PH domains 2)
- C22orf31 (chromosome 22 open reading frame 31)
- WFDC1 (WAP four-disulfide core domain 1)
- GPR18 (G protein-coupled receptor 18)
- IL21R (interleukin 21 receptor)
- CERS3 (ceramide synthase 3)
- AMIGO1 (adhesion molecule with Ig like domain 1)
- FMO1 (flavin containing dimethylaniline monoxygenase 1)
- TTC7A (tetratricopeptide repeat domain 7A)
- GNL2 (G protein nucleolar 2)
- PIAS1 (protein inhibitor of activated STAT 1)
- VSIG10L (V-set and immunoglobulin domain containing 10 like)
- FAU (FAU ubiquitin like and ribosomal protein S30 fusion)
- SPECC1L (sperm antigen with calponin homology and coiled-coil domains 1 like)
- RRN3 (RNA polymerase I transcription factor RRN3)
- SLITRK4 (SLIT and NTRK like family member 4)
- NDUFAF3 (NADH:ubiquinone oxidoreductase complex assembly factor 3)
- EIF3F (eukaryotic translation initiation factor 3 subunit F)
- RRM2B (ribonucleotide reductase regulatory TP53 inducible subunit M2B)
- UBA52 (ubiquitin A-52 residue ribosomal protein fusion product 1)
- PRMT2IP (PRMT2 interacting protein)
- CILP2 (cartilage intermediate layer protein 2)
- MTX2 (metaxin 2)
- LIMD2 (LIM domain containing 2)
- PPCDC (phosphopantothenoylcysteine decarboxylase)
- GNMT (glycine N-methyltransferase)
- ACTR1B (actin related protein 1B)
- TIMM8B (translocase of inner mitochondrial membrane 8 homolog B)
- ICA1 (islet cell autoantigen 1)
- RSKR (ribosomal protein S6 kinase related)
- PPP3CC (protein phosphatase 3 catalytic subunit gamma)
- METAP1 (methionyl aminopeptidase 1)
- ANO9 (anoctamin 9)
- CHN2 (chimerin 2)
- GALNS (galactosamine (N-acetyl)-6-sulfatase)
- AHCY (adenosylhomocysteinase)
- MYD88 (MYD88 innate immune signal transduction adaptor)
- PNKP (polynucleotide kinase 3'-phosphatase)
- GRAMD2A (GRAM domain containing 2A)
- BMP8A (bone morphogenetic protein 8a)
- COL27A1 (collagen type XXVII alpha 1 chain)
- PHF10 (PHD finger protein 10)
- DDX43 (DEAD-box helicase 43)
- DNAI1 (dynein axonemal intermediate chain 1)
- ZC3H12A (zinc finger CCCH-type containing 12A)
- FHOD3 (formin homology 2 domain containing 3)
- MTNAP1 (mitochondrial nucleoid associated protein 1)
- ANKFN1 (ankyrin repeat and fibronectin type III domain containing 1)
- SORT1 (sortilin 1)
- ZNF585A (zinc finger protein 585A)
- PRKAG2 (protein kinase AMP-activated non-catalytic subunit gamma 2)
- FGF13 (fibroblast growth factor 13)
- FXR1 (FMR1 autosomal homolog 1)
- TTN (titin)
- RIC8B (RIC8 guanine nucleotide exchange factor B)
- CADM1 (cell adhesion molecule 1)
- LINC02762 (long independently transcribed non-coding RNA 2762)
- CDH15 (cadherin 15)
- PID1 (phosphotyrosine interaction domain containing 1)
- MAT2A (methionine adenosyltransferase 2A)
- CIAO3 (cytosolic iron-sulfur assembly component 3)
- B3GNT7 (UDP-GlcNAc:betaGal beta-1,3-N-acetylglucosaminyltransferase 7)
- CENPM (centromere protein M)
- PPP1R7 (protein phosphatase 1 regulatory subunit 7)
- GOLGA6L9 (golgin A6 family like 9)
- YIF1A (Yip1 interacting factor homolog A, membrane trafficking protein)
- MBD2 (methyl-CpG binding domain protein 2)
- MCOLN1 (mucolipin TRP cation channel 1)
- ARFGEF2 (ARF guanine nucleotide exchange factor 2)
- RELT (RELT TNF receptor)
- MAFG (MAF bZIP transcription factor G)
- SLC46A1 (solute carrier family 46 member 1)
- MC1R (melanocortin 1 receptor)
- LINGO3 (leucine rich repeat and Ig domain containing 3)
- GNA13 (G protein subunit alpha 13)
- KAT14 (lysine acetyltransferase 14)
- SMIM10L2A (small integral membrane protein 10 like 2A)
- BAALC (BAALC binder of MAP3K1 and KLF4)
- LETM2 (leucine zipper and EF-hand containing transmembrane protein 2)
- DHFR2 (dihydrofolate reductase 2)
- SFT2D1 (SFT2 domain containing 1)
- SRGAP2 (SLIT-ROBO Rho GTPase activating protein 2)
- URGCP (upregulator of cell proliferation)
- UAP1 (UDP-N-acetylglucosamine pyrophosphorylase 1)
